Organism: Homo sapiens
Source: Harmonizome dataset Carcinogenome Chemical Perturbation Carcinogenicity Signatures
Set type: small molecule perturbation
Association: gene-small molecule perturbation associations by differential expression of gene following small molecule perturbation
Measurement: gene expression by L1000 assay

Increased expression (18):
RPL39L, RPP38, ABCC5, MAP7, STIMATE, IKBKE, LOC122526780, CHEK2, MLLT11, ADRB2, TIAM1, KLHL21, EVL, JADE2, CEBPD, LCN2, STAP2, HSPA1A

Decreased expression (23):
- CASP7 (caspase 7)
- LDHD (lactate dehydrogenase D)
- VAT1 (vesicle amine transport 1)
- IARS2 (isoleucyl-tRNA synthetase 2, mitochondrial)
- TRIB3 (tribbles pseudokinase 3)
- CCNB2 (cyclin B2)
- TLR4 (toll like receptor 4)
- SNX11 (sorting nexin 11)
- ZMIZ1 (zinc finger MIZ-type containing 1)
- FBXL12 (F-box and leucine rich repeat protein 12)
- MACF1 (microtubule actin crosslinking factor 1)
- CNDP2 (carnosine dipeptidase 2)
- MAPK13 (mitogen-activated protein kinase 13)
- RFC2 (replication factor C subunit 2)
- CPNE3 (copine 3)
- GNAS (GNAS complex locus)
- TWF2 (twinfilin actin binding protein 2)
- BIRC2 (baculoviral IAP repeat containing 2)
- CD58 (CD58 molecule)
- PLEKHJ1 (pleckstrin homology domain containing J1)
- MAP3K6 (mitogen-activated protein kinase kinase kinase 6)
- CYP4B1 (cytochrome P450 family 4 subfamily B member 1)
- ACBD4 (acyl-CoA binding domain containing 4)

Set: CRCGN009_HEPG2_24H:O12
monochloroacetic acid 1.21 um perturbation at 24 h in HEPG2 (Carcinogenome)
